Tafluprost
Homo sapiens, Enrichr library Proteomics Drug Atlas 2023

Set type: proteins whose abundance changes after treatment with a compound
Resource: https://www.nature.com/articles/s41587-022-01539-0

Up-regulated or higher (143):
AASS, ABHD15, ABHD2, ABLIM3, ACE, ADAM19, ADCK1, ADCY9, ADPRH, ALDH1A1, ALMS1, ANKRD22, ARG2, ARHGEF28, ARHGEF35, ATF6B, ATXN1L, B2M, BIRC5, BRCC3, CALHM2, CARD10, CARD8, CCDC158, CCDC85B,
CCNE2, CD320, CFAP57, CIRSR, CNOT7, CYP24A1, CYP51A1, DCAF12, DCHS1, DEPDC1B, DES, DST, EEF1A2, EFCAB7, EHF, ERCC8, FAT4, FDXACB1, FGG, FHIT, FKBP1A, FUBP1, GPN2, GPSM2, H1-0,
HES1, HGFAC, HOXA10, ICMT, ISCA2, KIAA0586, KLHL13, KMT2B, KSR2, LAPTM4A, LRIG3, LRP1, LRRC45, LRRC46, LRRFIP1, MAT1A, MBP, MDM4, MIEF2, MMACHC, MMADHC, MT1E, MT1F, MT1X, MT2A,
MTF1, NDFIP2, NDUFB3, NTSR1, OASL, OIP5, PCLAF, PDIK1L, POC1A, POMT2, PPP2R1A, PPP2R3A, PPP3CB, PRELID1, PRELID3B, PRKRIP1, PTPRB, REXO5, RFNG, RNF126, RNFT2, RPL30, RPL36AL, RRAGC, SAXO6,
SEL1L3, SEMA4G, SFI1, SH3BP5, SH3D19, SLC26A11, SLC9A1, SNAI1, SSRP1, SUPT7L, SYNE3, SYTL4, TACC3, TCHP, TFAP4, TIMP1, TIPIN, TMCO6, TMEM14C, TMEM179B, TMEM231, TMEM248, TMEM260, TNFRSF12A, TP73,
TPGS2, TPM1, TRIM11, TRIM23, TRIM29, TTN, TUBAL3, XDH, ZNF100, ZNF114, ZNF124, ZNF22, ZNF367, ZNF555, ZNF584, ZNF616, ZNF724, ZWINT

Down-regulated or lower (145):
- IER5 (immediate early response 5)
- TET2 (tet methylcytosine dioxygenase 2)
- NUMBL (NUMB like endocytic adaptor protein)
- UBXN8 (UBX domain protein 8)
- BPTF (bromodomain PHD finger transcription factor)
- PLSCR3 (phospholipid scramblase 3)
- ABTB2 (ankyrin repeat and BTB domain containing 2)
- TNFAIP1 (TNF alpha induced protein 1)
- PALM3 (paralemmin 3)
- FBLIM1 (filamin binding LIM protein 1)
- KLK7 (kallikrein related peptidase 7)
- CNTLN (centlein)
- HBA1 (hemoglobin subunit alpha 1)
- IFI30 (IFI30 lysosomal thiol reductase)
- OSGIN1 (oxidative stress induced growth inhibitor 1)
- SERPINE1 (serpin family E member 1)
- DNLZ (DNL-type zinc finger)
- FRS2 (fibroblast growth factor receptor substrate 2)
- DNASE1L1 (deoxyribonuclease 1 like 1)
- MUC16 (mucin 16, cell surface associated)
- AZGP1 (alpha-2-glycoprotein 1, zinc-binding)
- LRP6 (LDL receptor related protein 6)
- NCKAP5L (NCK associated protein 5 like)
- ZNF354A (zinc finger protein 354A)
- IFT70A (intraflagellar transport 70A)
- WARS2 (tryptophanyl tRNA synthetase 2, mitochondrial)
- GDF15 (growth differentiation factor 15)
- ZNF484 (zinc finger protein 484)
- TRIB3 (tribbles pseudokinase 3)
- EPB41L1 (erythrocyte membrane protein band 4.1 like 1)
- PEX19 (peroxisomal biogenesis factor 19)
- MYH11 (myosin heavy chain 11)
- APOL2 (apolipoprotein L2)
- ZDHHC18 (zDHHC palmitoyltransferase 18)
- MAP2 (microtubule associated protein 2)
- EPDR1 (ependymin related 1)
- ZNF341 (zinc finger protein 341)
- CCN2 (cellular communication network factor 2)
- ALS2CL (ALS2 C-terminal like)
- ZDHHC12 (zDHHC palmitoyltransferase 12)
- CTSV (cathepsin V)
- CRIM1 (cysteine rich transmembrane BMP regulator 1)
- RABEP2 (rabaptin, RAB GTPase binding effector protein 2)
- GPC1 (glypican 1)
- SULF2 (sulfatase 2)
- SRCIN1 (SRC kinase signaling inhibitor 1)
- UNC13A (unc-13 homolog A)
- SFN (stratifin)
- DOLK (dolichol kinase)
- TDRKH (tudor and KH domain containing)
- ZBTB38 (zinc finger and BTB domain containing 38)
- GGT1 (gamma-glutamyltransferase 1)
- TOR2A (torsin family 2 member A)
- SEMA7A (semaphorin 7A (JohnMiltonHagen blood group))
- ABRACL (ABRA C-terminal like)
- CHKB (choline kinase beta)
- EPHX4 (epoxide hydrolase 4)
- ERICH5 (glutamate rich 5)
- ANKS6 (ankyrin repeat and sterile alpha motif domain containing 6)
- VMA21 (vacuolar ATPase assembly factor VMA21)
- BMP4 (bone morphogenetic protein 4)
- ABHD4 (abhydrolase domain containing 4, N-acyl phospholipase B)
- CPN1 (carboxypeptidase N subunit 1)
- TTC9 (tetratricopeptide repeat domain 9)
- SLC26A6 (solute carrier family 26 member 6)
- SLC6A6 (solute carrier family 6 member 6)
- FGF2 (fibroblast growth factor 2)
- FBXL14 (F-box and leucine rich repeat protein 14)
- REX1BD (required for excision 1-B domain containing)
- CYP4F11 (cytochrome P450 family 4 subfamily F member 11)
- ENO1 (enolase 1)
- ABHD17C (abhydrolase domain containing 17C, depalmitoylase)
- LMBRD1 (LMBR1 domain containing 1)
- HMOX1 (heme oxygenase 1)
- PLXNB1 (plexin B1)
- CARHSP1 (calcium regulated heat stable protein 1)
- CLK4 (CDC like kinase 4)
- RND3 (Rho family GTPase 3)
- ATP6V0C (ATPase H+ transporting V0 subunit c)
- ZNF777 (zinc finger protein 777)
- PLEKHG2 (pleckstrin homology and RhoGEF domain containing G2)
- RASSF5 (Ras association domain family member 5)
- WHR1 (winged helix repair factor 1)
- TAPT1 (transmembrane anterior posterior transformation 1)
- ABCF1 (ATP binding cassette subfamily F member 1)
- S100A11 (S100 calcium binding protein A11)
- EIF4EBP2 (eukaryotic translation initiation factor 4E binding protein 2)
- ZG16B (zymogen granule protein 16B)
- SEMA4D (semaphorin 4D)
- TDRD9 (tudor domain containing 9)
- ZNF516 (zinc finger protein 516)
- JPT1 (Jupiter microtubule associated homolog 1)
- S100A2 (S100 calcium binding protein A2)
- AKR1C2 (aldo-keto reductase family 1 member C2)
- TRIML2 (tripartite motif family like 2)
- CDKN1A (cyclin dependent kinase inhibitor 1A)
- ALDH1L1 (aldehyde dehydrogenase 1 family member L1)
- PCMTD1 (protein-L-isoaspartate (D-aspartate) O-methyltransferase domain containing 1)
- BLZF1 (basic leucine zipper nuclear factor 1)
- DDX4 (DEAD-box helicase 4)
- BMP1 (bone morphogenetic protein 1)
- TDG (thymine DNA glycosylase)
- NEU3 (neuraminidase 3)
- RBMS1 (RNA binding motif single stranded interacting protein 1)
- HOXA9 (homeobox A9)
- ZNF276 (zinc finger protein 276)
- SLC12A4 (solute carrier family 12 member 4)
- ZKSCAN3 (zinc finger with KRAB and SCAN domains 3)
- EGR1 (early growth response 1)
- TXNRD3 (thioredoxin reductase 3)
- FAM117B (family with sequence similarity 117 member B)
- JOSD1 (Josephin domain containing 1)
- SLC67A1 (solute carrier family 67 member 1)
- CLCN7 (Cl-/H+ antiporter 7)
- LACC1 (laccase domain multifunctional purine nucleosidase 1)
- PLCD1 (phospholipase C delta 1)
- ETS2 (ETS proto-oncogene 2, transcription factor)
- CBR3 (carbonyl reductase 3)
- SHC4 (SHC adaptor protein 4)
- HKDC1 (hexokinase domain containing 1)
- PLEKHN1 (pleckstrin homology domain containing N1)
- ICAM5 (intercellular adhesion molecule 5)
- TENM2 (teneurin transmembrane protein 2)
- SVIP (small VCP interacting protein)
- SQSTM1 (sequestosome 1)
- CA8 (carbonic anhydrase 8 (inactive))
- FKBP7 (FKBP prolyl isomerase 7)
- RNPEPL1 (arginyl aminopeptidase like 1)
- ZNF227 (zinc finger protein 227)
- CCN3 (cellular communication network factor 3)
- MID2 (midline 2)
- ZNF275 (zinc finger protein 275)
- SYNE1 (spectrin repeat containing nuclear envelope protein 1)
- SERINC5 (serine incorporator 5)
- RGPD8 (RANBP2 like and GRIP domain containing 8)
- ATE1 (arginyltransferase 1)
- RUBCN (rubicon autophagy regulator)
- UBAP1 (ubiquitin associated protein 1)
- ZNF808 (zinc finger protein 808)
- MTUS2 (microtubule associated scaffold protein 2)
- PLEKHF1 (pleckstrin homology and FYVE domain containing 1)
- RGL2 (ral guanine nucleotide dissociation stimulator like 2)
- ZDHHC8 (zDHHC palmitoyltransferase 8)
- SLC43A2 (solute carrier family 43 member 2)
- TNFRSF6B (TNF receptor superfamily member 6b)
